Set: LJP005 SKBR3 3H-NVP-AUY922-0.37
Species: Homo sapiens
Database: Enrichr library LINCS L1000 Chem Pert
Set type: genes differentially expressed after treatment with a drug or compound
Resource: https://clue.io/

Up-regulated or higher (41):
ACP5, ALDH1A1, ALDH2, BAG3, C6orf62, CAST, CHMP2A, CYP4B1, DDIT3, DDIT4, DNAJB1, EFNB2, FOLR1, GALC, HERPUD1, HPGD, HSPA1A, HSPA2, HSPA5, HSPA6, HSPA8, HSPB1, HSPD1, HSPH1, IFI27,
IGFBP4, LIMCH1, MAP2K6, MAP7, MARCKS, NDNF, PALLD, PAPSS2, SCGB1A1, SERP1, SGK1, SLC47A1, SPATS2L, TMT1A, USP7, VAMP8

Down-regulated or lower (46):
- ACTN1 (actinin alpha 1)
- APOD (apolipoprotein D)
- AREG (amphiregulin)
- CCND2 (cyclin D2)
- CEACAM1 (CEA cell adhesion molecule 1)
- CXCL10 (C-X-C motif chemokine ligand 10)
- CXCL11 (C-X-C motif chemokine ligand 11)
- DKK3 (dickkopf Wnt signaling pathway inhibitor 3)
- DNAJA3 (DnaJ heat shock protein family (Hsp40) member A3)
- EREG (epiregulin)
- GATA2 (GATA binding protein 2)
- GINS1 (GINS complex subunit 1)
- HES1 (hes family bHLH transcription factor 1)
- IDH3B (isocitrate dehydrogenase (NAD(+)) 3 non-catalytic subunit beta)
- IER3 (immediate early response 3)
- IGFBP5 (insulin like growth factor binding protein 5)
- IGL (immunoglobulin lambda locus)
- ITM2A (integral membrane protein 2A)
- KANK1 (KN motif and ankyrin repeat domains 1)
- LDOC1 (LDOC1 regulator of NFKB signaling)
- LUM (lumican)
- NCAM1 (neural cell adhesion molecule 1)
- NOP56 (NOP56 ribonucleoprotein)
- NR4A2 (nuclear receptor subfamily 4 group A member 2)
- NRN1 (neuritin 1)
- NXT1 (nuclear transport factor 2 like export factor 1)
- PCK1 (phosphoenolpyruvate carboxykinase 1)
- PCNA (proliferating cell nuclear antigen)
- PGAM1 (phosphoglycerate mutase 1)
- PRKAR2B (protein kinase cAMP-dependent type II regulatory subunit beta)
- PXDN (peroxidasin)
- RAD51C (RAD51 paralog C)
- S100A7 (S100 calcium binding protein A7)
- S100A9 (S100 calcium binding protein A9)
- SCGB2A2 (secretoglobin family 2A member 2)
- SNAP25 (synaptosome associated protein 25)
- SNRPB (small nuclear ribonucleoprotein polypeptides B and B1)
- SPARC (secreted protein acidic and cysteine rich)
- SPRED2 (sprouty related EVH1 domain containing 2)
- ST18 (ST18 C2H2C-type zinc finger transcription factor)
- TGFBR3 (transforming growth factor beta receptor 3)
- TNC (tenascin C)
- TNFAIP8 (TNF alpha induced protein 8)
- TOX3 (TOX high mobility group box family member 3)
- TRIB3 (tribbles pseudokinase 3)
- ZEB2 (zinc finger E-box binding homeobox 2)
